Organism: Homo sapiens
Source: Harmonizome dataset Tahoe Therapeutics Tahoe 100M Perturbation Atlas
Set type: drug perturbation
Association: gene-drug perturbation associations by differential expression of gene following drug perturbation
Measurement: gene expression by RNA-seq

Increased expression (100):
MYH9, FN1, HSP90AB1, SPARC, TRIO, ITGB1, NAMPT, ZFAND3, ZNF292, NAV2, NPM1, GOLGA4, VEGFA, PABPC1, RB1CC1, IGFN1, SPAG9, OGA, HELZ, SPTBN1, EEF2, EEF1A1, MSN, MATR3, ANXA2,
ELL2, CENPF, UGCG, ANLN, HSP90B1, B2M, HSP90AA1, FLNA, CALR, LCORL, EPB41L2, NT5C2, ATP13A3, MXI1, SFTPA2, RBM39, DST, KCNMA1, RPL26, LAMP2, ARRDC3, TENT5A, PRKDC, CNNM2, TEX10,
FNDC3B, APP, HNRNPA1, FTH1, ZMIZ1, HSPA9, MYOF, PCBP2, NEDD4L, BHLHE40, KDM3A, ANKRD11, USP9X, EPS8, DEK, FHIP1A, NAP1L1, PGK1, EIF4G2, PIK3C2A, NUCKS1, TOP2A, RPL11, POTEF, GARS1,
CKAP5, CLTC, SRGN, YWHAZ, RAB7A, HNRNPU, FNIP1, TRA2A, RPS18, MAPK8, TMSB4X, FOXO3, CCNL1, EIF4B, PTPRJ, CEP250, P4HA1, HUWE1, GLS2, TXNRD1, HIF1A, JMJD1C, PDE10A, TSC22D2, DSTN

Decreased expression (100):
- IGFBP3 (insulin like growth factor binding protein 3)
- VIM (vimentin)
- GLIS3 (GLIS family zinc finger 3)
- BICC1 (BicC family RNA binding protein 1)
- FRMD4A (FERM domain containing 4A)
- IQCJ-SCHIP1 (IQCJ-SCHIP1 readthrough)
- ZMYND8 (zinc finger MYND-type containing 8)
- MARCKS (myristoylated alanine rich protein kinase C substrate)
- HMGA2 (high mobility group AT-hook 2)
- IMMP2L (inner mitochondrial membrane peptidase subunit 2)
- IER3 (immediate early response 3)
- AKAP12 (A-kinase anchoring protein 12)
- EXT1 (exostosin glycosyltransferase 1)
- VCL (vinculin)
- EGR1 (early growth response 1)
- RAI14 (retinoic acid induced 14)
- FTL (ferritin light chain)
- IFI16 (interferon gamma inducible protein 16)
- PAPPA (pappalysin 1)
- KYNU (kynureninase)
- COL6A3 (collagen type VI alpha 3 chain)
- GAPDH (glyceraldehyde-3-phosphate dehydrogenase)
- ABCA1 (ATP binding cassette subfamily A member 1)
- TMSB10 (thymosin beta 10)
- TNS3 (tensin 3)
- AGAP1 (ArfGAP with GTPase domain, ankyrin repeat and PH domain 1)
- GRIN2A (glutamate ionotropic receptor NMDA type subunit 2A)
- DIAPH2 (diaphanous related formin 2)
- EGFR (epidermal growth factor receptor)
- C3 (complement C3)
- TFPI (tissue factor pathway inhibitor)
- RNF213 (ring finger protein 213)
- PTPRK (protein tyrosine phosphatase receptor type K)
- MAML2 (mastermind like transcriptional coactivator 2)
- SCD (stearoyl-CoA desaturase)
- SLC38A2 (solute carrier family 38 member 2)
- LOX (lysyl oxidase)
- ZBTB38 (zinc finger and BTB domain containing 38)
- ITGA2 (integrin subunit alpha 2)
- NABP1 (nucleic acid binding protein 1)
- SUPT3H (SPT3 homolog, SAGA and STAGA complex component)
- HDAC9 (histone deacetylase 9)
- EFNA5 (ephrin A5)
- SAMD3 (sterile alpha motif domain containing 3)
- IFIT3 (interferon induced protein with tetratricopeptide repeats 3)
- PTPN12 (protein tyrosine phosphatase non-receptor type 12)
- PALM2AKAP2 (PALM2 and AKAP2 fusion)
- BASP1 (brain abundant membrane attached signal protein 1)
- IFIT2 (interferon induced protein with tetratricopeptide repeats 2)
- CTSD (cathepsin D)
- NAV1 (neuron navigator 1)
- CLMP (CXADR like cell adhesion molecule)
- ZBTB20 (zinc finger and BTB domain containing 20)
- HLA-B (major histocompatibility complex, class I, B)
- GNB1 (G protein subunit beta 1)
- PHLDA1 (pleckstrin homology like domain family A member 1)
- ATP2B1 (ATPase plasma membrane Ca2+ transporting 1)
- MAGI2 (membrane associated guanylate kinase, WW and PDZ domain containing 2)
- FOXP1 (forkhead box P1)
- IFI6 (interferon alpha inducible protein 6)
- IFITM3 (interferon induced transmembrane protein 3)
- IL6 (interleukin 6)
- RBMS3 (RNA binding motif single stranded interacting protein 3)
- ITGA3 (integrin subunit alpha 3)
- ZFP36L1 (ZFP36 like 1 zinc finger CCCH-type)
- PALLD (palladin, cytoskeletal associated protein)
- NDRG1 (N-myc downstream regulated 1)
- PHLDB2 (pleckstrin homology like domain family B member 2)
- NRP1 (neuropilin 1)
- TPT1 (tumor protein, translationally-controlled 1)
- SOX4 (SRY-box transcription factor 4)
- EHBP1 (EH domain binding protein 1)
- STXBP5 (syntaxin binding protein 5)
- ZSWIM6 (zinc finger SWIM-type containing 6)
- ZCCHC7 (zinc finger CCHC-type containing 7)
- LOC102724023 (glutamine amidotransferase class 1 domain containing 3B)
- RGS17 (regulator of G protein signaling 17)
- ENO2 (enolase 2)
- MT2A (metallothionein 2A)
- ZDHHC14 (zDHHC palmitoyltransferase 14)
- SH3PXD2B (SH3 and PX domains 2B)
- HLA-E (major histocompatibility complex, class I, E)
- TMEM132D (transmembrane protein 132D)
- OSMR (oncostatin M receptor)
- FAM20C (FAM20C golgi associated secretory pathway kinase)
- INHBA (inhibin subunit beta A)
- KRT19 (keratin 19)
- CASK (calcium/calmodulin dependent serine protein kinase)
- ARHGAP22 (Rho GTPase activating protein 22)
- RAD51B (RAD51 paralog B)
- TBC1D8 (TBC1 domain family member 8)
- PARP14 (poly(ADP-ribose) polymerase family member 14)
- RIGI (RNA sensor RIG-I)
- HS2ST1 (heparan sulfate 2-O-sulfotransferase 1)
- ETV6 (ETS variant transcription factor 6)
- EPAS1 (endothelial PAS domain protein 1)
- ARID1B (AT-rich interaction domain 1B)
- SIPA1L1 (signal induced proliferation associated 1 like 1)
- COL6A2 (collagen type VI alpha 2 chain)
- PNRC1 (proline rich nuclear receptor coactivator 1)

Gene list: Finasteride_SNU-423
Finasteride perturbation in SNU-423 cell line (Tahoe Therapeutics)
